Organism: Mus musculus (genes given as human orthologs)
Source: Harmonizome dataset RummaGEO Gene Perturbation Signatures
Set type: gene perturbation
Association: gene-gene perturbation associations by differential expression of genes across RNA-seq samples from NCBI GEO
Measurement: gene expression by RNA-seq

Increased expression (541):
THBS2, INS, TLCD5, CPA4, ADGRL3, CBX6, TMEM11, PDGFRB, KIFC3, ESRP2, DACT1, HTR1F, MAN1B1, TRO, MAPK8IP1, S100A16, PLPP3, ENPP1, IGSF10, NPY1R, FOXS1, H6PD, NUDT7, MINPP1, LXN,
SS18, MAPK3, PPIC, DOCK10, DOCK6, TMC6, DLX1, NDRG2, HECTD2, RASSF9, PHKG1, MYL12B, SLC25A34, HEYL, RGL2, AMER2, TFR2, EMP2, TMIE, MME, SLC29A1, PIK3R1, ZFP36L2, KCND2, TULP1,
PRPS2, ARRB1, SDC1, RSPO3, FAM53B, RALB, PLXNB2, TPH2, RHOB, ITGA10, RGMA, SLC16A11, SH2D3C, CAV2, SIPA1L1, LINC02610, GBGT1, ADRA1D, GPRASP2, LIMD1, STK25, AIG1, CIITA, LINGO1, COX7A2L,
ING3, EPHX2, CTBP2, MC4R, SMARCD3, NECTIN2, TRPV6, PDE9A, CTSL, FLI1, OAT, CBX5, CACNG7, COL5A2, RIMS1, SGMS1, RAMP1, LGALSL, TM4SF1, RNF180, EHF, NPR1, IL11RA, CYS1, HAND2,
YAF2, EPDR1, RARRES1, ST6GALNAC3, SIPA1L2, SCN11A, GRK3, HS6ST3, SHC1, GDPD5, ELMOD1, CDH6, C2CD2, C1QTNF5, PEX5L, KCNC2, STK33, IFT57, ADCY8, AKT1, EBF1, EFHD1, CYBC1, CHSY1, RASD2,
FAT1, SERPINB7, LYPD6, BDNF, SLX1A, NSMAF, HOPX, NOTCH1, HHIP, CASKIN2, RERGL, ATP2B1, C1QTNF1, THBD, RNF144A, NDRG1, DEPTOR, SERPINI1, TXNRD3, SASH1, XYLT2, NECAP2, CAMK2B, IRF6, NUDT16L1,
MPPED2, APBB2, STX1A, MYO1E, PEAR1, BACE2, GLI1, SGK3, CDAN1, VPS13B, SLC41A3, PLA2G15, TRHR, HTR1A, VILL, HOXA3, BMP4, LNX2, HIGD1A, NUDT4, NCS1, KYNU, EZH1, C1QL3, ASXL3,
THEMIS, BMPR1B, ABR, KIAA1755, CRY2, ELAVL4, KDSR, NR2F1, JAG1, CD82, RFTN2, TUB, KIF21B, ETS1, CASP9, PTP4A3, TRIM9, CLSTN1, PRR15, TTC28, LRRC1, TSPAN3, DGKB, ITGA11, LUM,
EPB41L2, TPBG, P3H3, FAM120C, CACNA2D1, SPOCK3, TEF, PCSK2, FMNL3, PTH1R, EMCN, B3GLCT, VASN, KIFC2, VHL, MARCKS, EFNB2, DACH1, POLR1D, AGPAT4, EEF1A1, SMARCA2, NBEA, FBLN7, PIEZO2,
PTX3, PLEKHG3, ATP8B2, DIPK1B, SYT5, PLVAP, MEIOC, HEY2, PDGFRA, SCMH1, UNC5C, MAP4K3, CBFA2T2, ENHO, GDPD2, FSD1, TOLLIP, PID1, GIPC1, DKK3, PTER, THBS4, CP, KCTD16, FAM131B,
BCHE, TBX2, DEK, XPR1, AK5, PXYLP1, CCDC3, RIMS4, MIA, KCNA5, ENDOD1, COLEC10, AKAP6, GXYLT2, BUD13, PPFIA2, CAMK1D, PREX2, SNX7, SLC1A4, RFFL, TSNAXIP1, NELL2, FBXW10, TIE1,
COL12A1, THAP12, EPHX1, TCF12, SLC1A6, ANGPT2, GDF10, NIBAN2, KCNE5, SDC3, OR4P4, GJA4, DLX2, CPB1, CCR10, GABRA1, TWIST1, NSMF, SEPTIN8, PEAK1, IFNGR2, PLCB1, PENK, DKK2, CTNNB1,
PLXNB1, DCDC2, ADAMTS5, SLC35D3, MAB21L1, WDR86, FJX1, CEBPD, ENG, SOST, CXCL12, MAP4K5, PLOD2, PRXL2C, SPECC1, HDAC11, NQO1, TRIM47, ETNK1, POSTN, CSK, KANK4, GAS2, ART4, CFH,
MYH10, CLEC14A, PCDH10, COL10A1, MNAT1, SEPTIN5, GNAS, JPH4, NREP, CCL28, NOS2, OXR1, GCFC2, UXS1, CDK14, WRNIP1, SDC2, IGFBP7, MMP16, COL23A1, PALD1, RALYL, PDZK1IP1, ISYNA1, RHBDF1,
CORO7, PPP1R3C, INTS3, MTSS1, MZB1, PAX2, GIT1, TAL2, IFTAP, MOS, DTX3, FRZB, CPQ, NDUFV3, ATXN7L3B, SNX31, NHERF2, CD34, MCU, AK3, NXPH1, IL13RA2, SMIM10L1, CDC42EP1, KCNAB1,
PKDCC, PAQR6, ADARB2, CHST15, RAMP2, GIPC2, TNS3, GPC5, RGS17, IL36G, ARHGEF28, NELFB, GPR83, FAM174B, LCT, GATA1, RPRD1B, MANEA, TSPAN12, CSRNP3, LMBRD1, INAVA, KCNS3, COL27A1, SELENON,
CACNA2D3, ELMO2, INPP5B, DAPK1, PDGFRL, ZEB2, HDAC6, PPP1R3B, GYG1, ELOA, RAP2A, TMTC1, SUSD5, ACVRL1, PRKAR1B, RCBTB2, RND2, CHST2, HS6ST2, NOTCH3, FOXC1, NKX3-1, EFNA5, SORBS2, BRINP3,
SNAI2, LGI2, BEND5, ACKR3, SP1, HDAC9, NT5C1A, MGP, SEPTIN4, RGS3, VGLL4, GPRASP1, ADCY5, ZNF706, CDK6, CSF3R, RALGAPA2, ANGPT1, MYZAP, SLC38A11, GSTT1, LIN7A, TSPYL4, RAB34, UBE2E2,
CHRNA2, GAB1, RPL13, POLR2M, ARHGAP44, SCUBE2, ZNF687, PTHLH, LOX, LMO1, MYO1B, VSTM4, PKD1L3, SPATS2L, EPHA3, PDLIM5, PI15, ADAMTS18, FZD1, CLASP2, PSD4, BLMH, COL18A1, ALCAM, HAPLN1,
GPR31, FMO1, STK32B, KBTBD2, CCKAR, CAMK1, SEMA3F, PRKG1, PSD, SDCBP, TOR4A, ADGRB3, RGS7BP, LAMB1, FRMD4B, FGD5, CEP120, ADGRA3, CDC14A, EEF1G, CNTN6, HIVEP3, NDFIP2, MTCH1, BRINP1,
ZNF608, MYCBP2, FAP, FGL2, MAP6, CYTL1, TRIB2, HPSE2, FZD8, UTRN, PDLIM2, PRR5L, TAS1R3, PRICKLE1, GUCY1A1, COXFA4L2, GALNT10, COL8A1, PAMR1, EDNRA, SNCAIP, FBXL2, CBFA2T3, TMEM44, SULT1A1,
ZBTB37, IMPG1, SPRED1, MXD4, NDRG3, KCTD12, HIF3A, SGCE, MED22, DLX6, WWC1, AHSG, ITGA4, CNRIP1, PROCR, CD4

Decreased expression (429):
IGSF9B, CEBPB, GNA14, REM1, SOX9, SMIM43, MDH2, MICALL1, CDK17, HOXB3, INAFM2, SPINT2, HOXB2, LGR6, SLC45A2, KCNK1, LYNX1, PTPN1, NPTX2, TSHZ2, MCOLN3, NAV1, HOXB6, RGS6, BDH1,
PNOC, EREG, ANAPC7, SCX, VCAM1, DHRS3, DSTN, SACK1D, IMPA1, KCNJ8, SLC25A4, SYT12, MYRF, TGFBR1, PLA2G4A, GNG12, SMOC1, CSRP1, NACAD, ANXA3, JADE2, TUBB6, ADAM19, CLMP, TYRP1,
TGFBI, RHOA, PFN1, SDC4, EIF2S2, KCNK3, BTBD3, SLC15A2, ACTG2, MN1, CCDC107, TRPV2, SKAP2, BCAP29, UNC13C, NKD1, MPV17L, CLCA2, KBTBD3, REXO2, RRM2, MXRA7, BCL11A, ID2, SLC8A1,
MBNL2, RAP1A, SLC2A4, HSPB8, PPM1G, PRKAA1, NR4A1, DPYSL5, ARF3, SYNPO2, SYNM, DEPDC1B, CAMK2N1, SNTG2, ATP6V1A, ABRACL, CHP1, VWA1, PRKAG2, NR4A3, ZNF385B, RASA3, ADGRF3, PRRX2, FN1,
CNN3, TUBB4A, ROR2, PAX1, EGLN3, ENAH, IGFBP2, COL6A2, FBXL22, TPM2, DDR2, KLHL23, ARNT2, CCDC60, OXSR1, FZD6, GCNT2, HSF2, AHCY, EPGN, SVIL, SH3KBP1, RAP1GAP, GLIPR2, HNRNPA3,
SFRP1, TMED7, AKAP5, LARP1B, PDE4D, KMT5A, POPDC1, UBE2R2, FREM2, PBX1, NDUFA9, ANGPTL2, PKIB, DLK2, CTXN1, TBX15, ARHGAP29, AKNAD1, ISCU, OTOGL, KTN1, MINAR1, TMEM119, FZD5, CLDN3,
STC2, NBL1, ADAP1, TYR, ADAM33, CREM, SYNC, RGS2, GPSM2, SPEG, IGSF9, SPON2, FLRT3, SRRM4, HELB, PIANP, IL17D, SELENOI, TNMD, EPHA4, BMPER, RSPO1, QSOX1, TNFAIP8, PSIP1,
TMEM123, SEPTIN9, DYSF, BHLHE41, LAP3, EHD4, HACD1, SLC25A5, KIF5B, GRIK2, SLC41A2, CTHRC1, KCTD15, SLC24A4, SLC35F6, PPP1R14A, FLOT1, MYH11, HOXB5, CCN2, DCTN6, RBM24, PHLDA1, PTGER4, CLMN,
TNNT1, LIMS2, CAMK2D, DES, PBXIP1, CRYBG1, SVIP, CD55, APCDD1, DMPK, HSP90AA1, VWA3B, ANTXR2, DCC, ITGB5, ST6GAL2, IER3, KLC3, NDUFV2, SULF2, NSUN5, WFIKKN2, AHNAK2, TSC22D1, LYSMD2,
CHN1, SLC25A23, TRANK1, TTLL7, FLNC, MGLL, PYGB, COBLL1, SFRP2, THBS1, UGP2, CLIC4, MUSTN1, ACOT9, ETFA, TNFRSF21, FIBIN, SIK1, CNTN3, RGS10, FSTL1, BAALC, WWP1, PICALM, MSRA,
ADAMTSL2, GOT2, NPNT, VDAC2, TNNC1, FAM107B, PNCK, CKB, CNOT12, CD248, UBE2S, KCNMA1, C10orf88, RALBP1, VIPR1, GREM1, FNDC1, BASP1, BOK, CD44, HACE1, MCAM, GPR179, BTC, TNFRSF12A,
ATF3, SERTM2, DUSP10, PIK3CA, DISP1, PDE10A, CDS1, PPP1R18, CPPED1, NT5E, FREM1, ECM1, CLMB, COL8A2, TENT5B, GPAT3, TTC39B, NCOA4, FOXF1, SMOC2, CANX, GNAQ, ATF5, RBPMS2, PLEKHA1,
SHISA9, HSPB1, CLPTM1, TAGLN2, RIPOR3, EYA2, MITF, CCNA2, MYO9B, GET4, CHRM2, RARS1, RBPMS, TNN, DUSP9, CNN1, COX6B1, SH3BGR, COBL, ASTN2, RRAS2, POR, UNC45A, COQ10B, PRPF38B,
CXCL14, TMED2, REEP2, TMEM151A, PFKP, LDHB, LPP, CFL2, CHRDL2, MYL9, SLC12A2, PDE3B, IL1RAP, NXPH3, RASL12, NRN1, NELL1, SHISA4, TPM1, SLC26A3, ITGA9, TWSG1, NEURL1, LSM8, CYBRD1,
STIP1, ATP1B3, AUH, WNT9A, PPARGC1B, FGFR2, SORBS1, XK, ANKS1A, CRYBG3, SERINC2, PDZRN3, FRAS1, SIX2, CD9, PLAU, PALLD, ZNF281, ADAMTS2, DARS1, HR, FHL3, LOXL4, IL17B, SLC6A17,
ANKRD12, NPC1, GALNT2, ADAMTSL3, CUX2, HSD17B11, SHROOM3, MPP2, TACC1, SPTBN1, HOXB4, DCLK3, OPTC, NUDT18, TAF2, CYTH1, MFAP5, CSDC2, PAPPA, LPAR1, DPF1, VPS36, CRHBP, GRIA1, FHDC1,
PALM2AKAP2, TPM4, EXTL3, MAOB, AASS, DAPK2, GRHL3, SGCB, TRPM1, SCARA5, CCDC92, ITPK1, PSMA1, SLC43A3, MLANA, RELL1, MAP1B, CELF2, PPP1R12A, PLAAT3, HAUS8, HOXA5, ALKAL1, SLC12A7, CDH4,
SERINC1, FSTL4, CKAP2, KITLG

Set: GSE221004_3_v_2_prdm6_mouse
prdm6 wt da ductus arteriosus vs prdm6 ko ao ascending aorta wnt1cre prdm6f/f (RummaGEO, )
Study: GSE221004
Link: https://rummageo.com/term-search?q=GSE221004
